# MGS1336 Murine male age10to12w gastroc v kidney GSE9954

Organism: Mus musculus
Source: Enrichr library SysMyo Muscle Gene Sets
Set type: genes differentially expressed in disease samples or models against controls
Resource: http://sys-myo.rhcloud.com/

Down-regulated or lower (104):
- Thoc2l (THO complex subunit 2-like)
- Ccdc6 (coiled-coil domain containing 6)
- Acod1 (aconitate decarboxylase 1)
- Speer3 (spermatogenesis associated glutamate (E)-rich protein 3)
- C030034I22Rik (RIKEN cDNA C030034I22 gene)
- Trarg1 (trafficking regulator of GLUT4 (SLC2A4) 1)
- Nup98 (nucleoporin 98)
- Pals2 (protein associated with LIN7 2, MAGUK family member)
- Galnt1 (polypeptide N-acetylgalactosaminyltransferase 1)
- Dedd2 (death effector domain-containing DNA binding protein 2)
- Cpeb3 (cytoplasmic polyadenylation element binding protein 3)
- Mlxipl (MLX interacting protein-like)
- Sec11a (SEC11 homolog A, signal peptidase complex subunit)
- Tha1 (threonine aldolase 1)
- Ticrr (TOPBP1-interacting checkpoint and replication regulator)
- 2900005J15Rik (RIKEN cDNA 2900005J15 gene)
- Epn1 (epsin 1)
- Haus8 (4HAUS augmin-like complex, subunit 8)
- Dpf2 (double PHD fingers 2)
- Myf5 (myogenic factor 5)
- Plin4 (perilipin 4)
- Or55b4 (olfactory receptor family 55 subfamily B member 4)
- Sema6b (sema domain, transmembrane domain (TM), and cytoplasmic domain, (semaphorin) 6B)
- Bhlhe41 (basic helix-loop-helix family, member e41)
- Higd2a (HIG1 domain family, member 2A)
- 2310047D07Rik (RIKEN cDNA 2310047D07 gene)
- Magix (MAGI family member, X-linked)
- Chka (choline kinase alpha)
- Zfp719 (zinc finger protein 719)
- Ascc1 (activating signal cointegrator 1 complex subunit 1)
- Rsrc2 (arginine/serine-rich coiled-coil 2)
- Nmbr (neuromedin B receptor)
- Ubr2 (ubiquitin protein ligase E3 component n-recognin 2)
- Phc3 (polyhomeotic 3)
- Gm9899 (predicted gene 9899)
- 2010001A14Rik (RIKEN cDNA 2010001A14 gene)
- Cux1 (cut-like homeobox 1)
- Fmo1 (flavin containing monooxygenase 1)
- Spag9 (sperm associated antigen 9)
- Rgl1 (ral guanine nucleotide dissociation stimulator,-like 1)
- Ube2e1 (ubiquitin-conjugating enzyme E2E 1)
- Dnajc13 (DnaJ heat shock protein family (Hsp40) member C13)
- Nr1h4 (nuclear receptor subfamily 1, group H, member 4)
- Ppm1j (protein phosphatase 1J)
- Tbx15 (T-box 15)
- Tardbp (TAR DNA binding protein)
- Fam131a (family with sequence similarity 131, member A)
- Tmem237 (transmembrane protein 237)
- Msrb1 (methionine sulfoxide reductase B1)
- Per2 (period circadian clock 2)
- Iglon5 (IgLON family member 5)
- Tubgcp4 (tubulin, gamma complex component 4)
- Dao (D-amino acid oxidase)
- Ssbp2 (single-stranded DNA binding protein 2)
- Nfxl1 (nuclear transcription factor, X-box binding-like 1)
- Pnpo (pyridoxine 5'-phosphate oxidase)
- Kyat1 (kynurenine aminotransferase 1)
- Cfap221 (cilia and flagella associated protein 221)
- Hps3 (HPS3, biogenesis of lysosomal organelles complex 2 subunit 1)
- Ttpa (tocopherol (alpha) transfer protein)
- 1200007C13Rik (RIKEN cDNA 1200007C13 gene)
- Dagla (diacylglycerol lipase, alpha)
- Sh3rf2 (SH3 domain containing ring finger 2)
- Rpl3l (ribosomal protein L3-like)
- Atxn7l2 (ataxin 7-like 2)
- Amacr (alpha-methylacyl-CoA racemase)
- Leng8 (leukocyte receptor cluster (LRC) member 8)
- Fbxl12 (F-box and leucine-rich repeat protein 12)
- Chrd (chordin)
- Pmaip1 (phorbol-12-myristate-13-acetate-induced protein 1)
- Tmem175 (transmembrane protein 175)
- Jarid2 (jumonji and AT-rich interaction domain containing 2)
- A330023F24Rik (RIKEN cDNA A330023F24 gene)
- Lrp12 (low density lipoprotein-related protein 12)
- Hspe1-ps2 (heat shock protein 1 (chaperonin 10), pseudogene 2)
- Cdk6 (cyclin dependent kinase 6)
- Agfg2 (ArfGAP with FG repeats 2)
- Dennd3 (DENN domain containing 3)
- Il11 (interleukin 11)
- Kansl3 (KAT8 regulatory NSL complex subunit 3)
- Nlrx1 (NLR family member X1)
- Slc10a6 (solute carrier family 10 (sodium/bile acid cotransporter family), member 6)
- Fdxr (ferredoxin reductase)
- Traf3ip2os1 (TRAF3 interacting protein 2, opposite strand transcript 1)
- Rufy3 (RUN and FYVE domain containing 3)
- Derl3 (Der1-like domain family, member 3)
- Snrk (SNF related kinase)
- Clec2h (C-type lectin domain family 2, member h)
- Irs2 (insulin receptor substrate 2)
- Hsd17b11 (hydroxysteroid (17-beta) dehydrogenase 11)
- Smarca2 (SWI/SNF related BAF chromatin remodeling complex subunit ATPase 2)
- Slurp1 (secreted Ly6/Plaur domain containing 1)
- Mss51 (MSS51 mitochondrial translational activator)
- Slc16a14 (solute carrier family 16 (monocarboxylic acid transporters), member 14)
- 5830437K03Rik (RIKEN cDNA 5830437K03 gene)
- Malt1 (MALT1 paracaspase)
- Rimbp2 (RIMS binding protein 2)
- Prmt2ip (PRMT2 interacting protein)
- Avpr1a (arginine vasopressin receptor 1A)
- Ide (insulin degrading enzyme)
- Cspp1 (centrosome and spindle pole associated protein 1)
- Twist2 (twist basic helix-loop-helix transcription factor 2)
- Atp5if1 (ATP synthase inhibitory factor subunit 1)
- Marchf6 (membrane associated ring-CH-type finger 6)

Study: GSE9954
